Gene set: CPC006 PC3 6H-pac 1-10.0
Species: Homo sapiens
Database: Enrichr library LINCS L1000 Chem Pert
Set type: genes differentially expressed after treatment with a drug or compound
Resource: https://clue.io/

Up-regulated or higher (48):
AASS, ABHD2, ABHD6, ACO2, ADH5, ANO10, APOE, ARFGEF1, ATP2A3, AURKA, BBIP1, BCAT1, BIRC2, BMAL1, BTF3P11, BUB1, CALY, CASP10, CCDC144A, CDC40, CEP76, CPD, CYP2A6, DDX49, DSP,
EHD2, EIF3M, EPS15, EPS8L2, FAIM, FAM135A, FLJ42627, GRN, HLTF, HS3ST3A1, KATNA1, KIR2DS5, NOSIP, NR0B1, NR0B2, PAX4, PLCE1, PLS1, RUSF1, SRC, TIMCC, TLCD3A, UTP25

Down-regulated or lower (25):
COPE, COX7A2, SPEN, INF2, TALDO1, CCL17, IL6ST, ANK2, ATF1, AMDHD2, MTCL1, GOLGA2, PHKB, INHBE, CEP57, CD7, STAMBP, TANC2, IPO13, FAM149B1, HNRNPH3, ATP2A3, API5, ATP5MJ, DAXX
